Gene list: LJP005 BT20 3H-NVP-BEZ235-3.33
Species: Homo sapiens
Database: Enrichr library LINCS L1000 Chem Pert
Set type: genes differentially expressed after treatment with a drug or compound
Resource: https://clue.io/

Up-regulated or higher (19):
UBXN7, CCNG2, SPP1, CHN1, PRAME, HBP1, KRT19, PLAT, PMAIP1, MXI1, EAPP, IGL, ABHD4, TBC1D9, KLHL21, CDKN1B, QKI, HSD17B11, GPM6B

Down-regulated or lower (24):
SPRR1A, PI3, FHL1, EFNB2, PIK3C2B, AKR1C2, CPA3, ERG, MALL, SPRR1B, SLC27A2, TNFAIP8, RRS1, NNMT, MAT2A, AUTS2, AKR1C1, PLPP1, KRT6A, CD24, KHDRBS3, XIST, PTGDS, CAB39
